Organism: Homo sapiens
Source: Enrichr library RNAseq Automatic GEO Signatures Human
Set type: genes differentially expressed between conditions of a GEO RNA-seq study

Up-regulated or higher (250):
FAM43A, TSTD1, TMED1, TRMT61A, NFKBIB, AP5Z1, MRPL55, TPRA1, FDXR, PYCARD, RENBP, TUBB4B, GSTP1, TREX1, MIF, TNFSF12, LRRC61, DCXR, CIMAP1B, MRPS34, CYBC1, PCK2, MKS1, DOC2A, PEDS1-UBE2V1,
COX5A, GCDH, SPSB3, DGCR6L, PCYT2, AGPAT2, RHBDD2, CTD-2207O23.3, SLC39A4, HLX, WBP1, RCE1, ATP6V0C, SIPA1, MPST, FAM110A, FKBP8, HM13, NDUFV1, FBXL6, TEDC1, NUDT18, IKBKG, CPTP, MRPL23,
RASA4B, PLD4, PRKAR1B, BID, IMPDH1, C1orf35, NAPRT, NAA10, COX8A, MLC1, FUZ, PRAF2, APOE, MGMT, SLC2A8, CTD-2583A14.10, RPS2, ACOT7, SLC26A1, MZT2A, CD74, R3HDM4, AKR7A2, EIF3CL, GNB2,
MVB12A, HEXIM2, TSR3, TANGO2, SHLD1, FHL3, MID1IP1, IGFBP7, PTPMT1, GPC1, RTL8B, CFD, RUVBL2, CNP, P4HTM, CENPM, HS3ST1, DDX49, CCDC124, GALK1, RPLP2, UBE2M, UBE2J2, TPSB2, KCNE5,
GRHPR, XXCOS-LUCA11.5, RPL38, RPS26, HLA-B, PLAUR, CH507-9B2.3, NPW, RAC3, EFHD2, MAP1LC3A, GINS4, CST3, MRPL58, FCGRT, MZT2B, VKORC1, SLC25A6, G6PC3, LFNG, RP11-644F5.10, YIF1B, PTP4A3, NOL9, TRIM11,
RALY, PLEKHF1, RAB4B, HPDL, RBM38, PFN1, RNASET2, B3GAT3, PAQR4, NDUFB10, PLLP, ALG3, DECR2, SLC66A1, PEX16, MMP15, BRAT1, CD320, CHLSN, TMC6, MAPK12, HLA-A, SLX1A, RTEL1-TNFRSF6B, CSTB,
HYAL2, TLE1, DALRD3, DEDD2, PTGDS, HSPBP1, RNFT2, FCRL5, CDT1, LOC102724594, MAPK11, PPEF2, PGLS, RRP7A, C22orf23, CTSD, MRPL4, NUBPL, LMTK1, PPDPF, NECAB3, MOSPD3, ATP5IF1, DYNC2I2, CHMP2A,
NDUFAF3, ELANE, BEX1, NRSN1, ARHGAP4, TM7SF2, BSPRY, PPP1R27, ARPC1B, CYP20A1, ALDH16A1, ZNF668, DNAJC19, IMPA2, TYSND1, TSPAN4, EEF1D, PDLIM2, TOR2A, GRWD1, CDK2AP2, H2AC25, RPLP1, ABCB8, CCDC22,
CLTB, CTC-479C5.12, ADISSP, FSCN1, MRPL28, SEMA4B, DDAH2, SDF4, WDR18, MS4A4E, PNMA6A, RASSF7, NHERF1, ATP5F1D, NPDC1, GPX4, UNC93B1, RPL13, UBAC1, PRTN3, TRABD, FAM3A, SHISAL2A, BACC1, RNH1,
RP11-618P17.4, LYPLA2, AP5S1, RPS28, HEXA, RP11-641D5.1, FNDC10, STUB1, CD81, MDK, IER2, DPP7, TPRN, JUNB, PUS1, SERPINH1, PLTP, SLC43A2, SYNGR2, TSLIG3C, CBR1, B4GALT7, TSEN54, MRPS24, LMNA

Down-regulated or lower (250):
ABCC5, ABCE1, AC007192.4, ACBD3, ACSL4, ACTR2, ADAM10, ADGRL3, ADNP, AGL, AHNAK, AKAP11, ALCAM, ALDH1A3, ALG11, ANP32E, ARHGAP11A, ARID4A, ARL13B, ASH1L, ATF1, ATP2B1, ATP2B4, ATP6V1A, BCAT1,
BCL2L2, BCLAF1, BDP1, BRD8, C22orf46P, CAMSAP2, CANX, CBX5, CCDC15, CCDC39, CCDC82, CCDC88A, CCNJ, CDCP1, CEP128, CEP350, CEP85L, CFAP44, CLK4, CNOT1, CNOT2, CPAP, CSDE1, CSGALNACT2, CSNK1G3,
CTD-3138B18.4, CTDSPL2, CYP1B1, DCP2, DDX21, DDX60, DENND5A, DHX36, DHX9, DMXL2, DNAH3, DNAJB14, DNAJC13, DPYSL2, DYRK1A, EDEM3, EIF4G3, EIF5B, ELL2, ERBIN, ERC1, ESF1, ETV3, EXOC6, FAM91A1,
FANCD2, FBXO30, GDF7, GOLGA4, GOLGA8M, GPATCH4, GTF3C4, HAUS6, HEATR1, HELZ, HIPK2, HNRNPA2B1, HNRNPA3, HNRNPH2, HNRNPH3, HSDL2, HSP90AA1, HSPA13, HSPH1, IFT80, IFT81, INTS2, ITPR2, ITSN2, KAT6A,
KCTD3, KCTD9, KIAA0753, KIF14, KIF20B, KIF2A, KIF5B, KLHL20, KMT2C, KRIT1, LARP4, LARP7, LCOR, LIN54, LL22NC03-80A10.6, LMBRD2, LUC7L3, MAN1A2, MAP3K1, MAP3K2, MAPDA, MBD5, MBNL1, MDN1, MED13,
MIB1, MIS18BP1, MKI67, MNS1, MT-ATP8, MT-ND5, MT-ND6, MTNAP1, MYCBP2, MYNN, NCOA3, NFE2L2, NFYA, NIN, NPAT, NRG4, NSMAF, NT5DC3, NUCKS1, NUCLEOLIN, NUFIP2, NUP98, ONECUT2, OSBPL8, OTUD4,
PANK3, PAQR5, PBRM1, PDCL, PDS5B, PHACTR2, PHIP, PI15, PIK3C2A, PIKFYVE, PJA2, PLS1, PNISR, PNN, PODXL, POLQ, PPIG, PRPF38B, PRR14L, PRRC2C, PSIP1, PUS10, RALGAPA1, RB1CC1, RBL2,
RBM15, RBM25, RBM6, RC3H2, RECQL, RICTOR, RIMKLB, RNF168, RP11-134F2.8, RRP15, SACS, SBNO1, SEC62, SEPTIN10, SEPTIN11, SETD2, SGO2, SLC4A7, SLC7A11, SLC7A6, SLU7, SMC2, SMC5, SNX2, SOCS4,
SORT1, SP1, SREK1, SRGAP2C, SRSF11, SSH2, STAG2, STK26, TAB2, TACC1, TBC1D15, TGFBR2, TIAM2, TMEM170A, TNPO1, TOP1, TOP2B, TRAF3IP3, TSC1, TTBK2, TTC3, UBA6, UBE4A, UTP25, UTRN,
VCAN, VPS13C, XPO4, ZBTB35, ZC3H11A, ZC3HAV1, ZEB2, ZFP91, ZFYVE16, ZHX1, ZNF146, ZNF148, ZNF281, ZNF283, ZNF286A, ZNF3, ZNF326, ZNF391, ZNF507, ZNF614, ZNF638, ZNF644, ZNF697, ZNF770, ZRSR2

Gene set: Arrayed Barcoding Tnfsf13 Leukemia-Initiating GSE104425 1
Study: GSE104425
